Gene set: vitamin c mus musculus gpl1261 gse37676 chdir
Species: Mus musculus
Database: Enrichr library Drug Perturbations from GEO 2014
Study: GSE37676
Set type: genes differentially expressed after treatment with a drug or compound
Resource: http://www.ncbi.nlm.nih.gov/geo/

Up-regulated or higher (948):
Med20, Cfl2, Ube2h, Tmem86a, Slc7a1, Hspa5, Sdc3, Nfic, Aak1, Dlg1, Zfas1, Cdsn, Pappa2, 3000002C10Rik, Hnrnpr, Niban1, Gabpa, Lmna, Reep3, Qki, Tmpo, Atad2, Hsph1, Nme1, Plpp1,
Ugdh, Cds2, Fndc3b, Npnt, Thbs1, Cdon, Kdelr3, Atf5, Fam162a, Cenpf, Pttg1ip, Fbn1, Hsp90aa1, Jag1, Mylk, Tpm1, Gadd45g, Rps15, Crlf1, Snhg1, Zfp526, Actn4, Eif1, Rpl22, Snx17,
Ranbp9, Slc25a39, Eif3i, Pip4p2, Gdi1, Rps28, Cpne3, Eef1g, Ostf1, Piezo1, Eps8, Gapdh, Pdgfrb, Mycbp2, Wasf2, Dgcr2, Cox7a2l, Serpinf1, Slc26a2, Hspa8, Mtpn, Tgoln2, Tmem230, Flrt3, Rnps1,
Srsf6, Ank3, Cd47, Larp4b, Ube2r2, Uba2, Cggbp1, Kat2b, Ppp3ca, Ptx3, Mfhas1, Snx5, Glg1, Ldha, Fbxw11, Ssbp2, Jpt1, Fbn2, Vapa, Agfg1, Akirin1, Otor, Arsb, G3bp1, Foxp1,
Impact, Prkacb, Adamts5, Adamts1, Nfu1, Ssbp1, Mex3c, Rif1, Dpm1, Amfr, Utp4, H1f2, Hax1, Atxn7l3b, Tomm70a, Csnk1d, Snrpn, Pxn, App, Gng5, Tab2, Rpl36, Sec61a2, Jmjd1c, Msl1, Flna,
Nr3c1, D13Ertd787e, Fmod, Tgs1, 9430041P20Rik, Hus1, Col4a2, Vasn, Usp34, Ube2c, Cemip, Cdk2ap1, Smarca4, Cxcl12, Ilf3, Ddx6, Gyg1, Pcyox1, Nup98, Enc1, Grina, Rnf145, Rplp2, Rps18, Manea,
Suclg2, Ubr2, Slc3a2, Scaf8, Cnn3, Spin1, Lpp, Gm13880, Rybp, Ube2b, Celf1, Eps15, Aebp2, Khsrp, Rnf14, Tmem64, Vdac2, Raf1, P4ha1, Rcc2, Shisa5, Slc4a7, Sod1, Timp2, Rpl18,
Rtn4, Brms1l, Rpl4, Ptms, Smo, Iqgap1, Nr1d2, Fam120a, Rabgap1, Aplp2, Lamb1, Ypel5, Hipk2, Ccdc47, Elovl5, Hipk3, Enah, Bnip3l, Ankrd44, Atf4, Lonp1, Rspo2, Etfrf1, Ghitm, Ly6a,
Fcgrt, Acvr1, Cemip2, Prkar1a, Ankrd1, Ccn3, Pakap, Efemp2, Aebp1, Rdh14, Zfp36l1, Itgav, Rmnd5a, Twsg1, Slc25a4, Col12a1, Phb2, Etf1, Ryk, Syne1, Pitpnb, Lars1, Nbdy, Ttyh3, Plcb1,
Rpl23, Ube2d3, Zranb2, Ddit3, Rbbp4, Epb41l1, Slc38a2, Brd4, Metap1, Pxdn, Tmem50a, Bicc1, Tcf19, Smad4, Eprs1, Nudt3, Ptpn14, Rps7, Ccnd2, Rplp0, Usp46, Rps21, Dzip1, Gm19579, Pgap2,
Prrx1, Med13l, Slc1a4, Nek7, Pacsin2, Rnd3, Myh9, Herpud1, Nup85, Gsto1, Nop56, Ramp2, Ybx3, GM19393, Mdfic, Mthfd2, Sumo2, Slc7a5, Rps15a, Ergic1, Tfpi, Tmed4, Gfra2, Amotl2, Gm4076,
Clic4, Clstn1, Bc1, Nnt, Pik3cd, U05342, Sulf2, Lyz1, Jcad, Serinc3, Dbi, Dctn2, Hacd1, Asns, Cd44, Fgf7, Kidins220, Sox4, Mesd, Narf, Ctdsp2, Pisd, Rapgef2, Dclk1, Pkp2,
D17H6S56E-5, M6pr, Anp32b, Pkm, Ints6, Usp1, Cbx6, Actg2, Rassf5, Rpl10a, Calm1, Oaz2, Caprin1, Ahnak, B4galt6, Bms1, Fzd5, Dstn, Hs6st2, B230219D22Rik, Mapk1, Gna13, G3bp2, Arhgdia, Nrp1,
Pigp, H2ac19, Reep5, Actr3, Socs2, Rpl23a, Tsen15, Stt3b, Foxj3, Fkbp9, Me1, Tcf12, Efr3a, Galnt10, Nfe2l2, Gpc6, Cd34, Efna5, Pawr, Polr2a, Rnf213, Gpc4, Clmp, Rps10, Fgfr3, Atp6v1g1,
Tsc22d2, Map3k20, Auts2, Skap2, Bcap29, Nedd4, Bnip3, Ints5, Ppp1r12a, Arl14ep, Emp2, Prpf8, Adamtsl3, Nfe2l1, Zmynd11, Bex3, Tead1, Rpl12, Scoc, Sptbn1, Slc24a3, Kank2, Klhl42, Cdk17, Cp,
Msrb3, Rps29, Ipo5, Hp1bp3, Edem1, Laptm4a, Cdk6, Slc44a1, Ctbp2, Rab14, Cct4, Lgals3, Rnf6, Gnb1, Hsp90ab1, Mob1a, Sephs1, Npm1, Rpl17-ps9, Ppm1b, Set, Abcc1, Pid1, Smad3, Arf3,
Armcx2, Col8a2, Larp1, Nrp2, Naa60, Bmpr2, Psmd11, Clec11a, Mrnip, Plec, Hnrnpll, Plekhf1, 1110038B12Rik, Prpf19, Rcn2, Arhgap5, Tpt1-ps3, Asph, Tmem131, 2900054C01Rik, Sun2, Tbl1x, Pfkp, Srp14, Rab10,
Cited2, Itpr1, Fam168b, Matr3, Fhl1, Myadm, Cnbp, Atp1a1, Tagln2, Mbtps2, Ahnak2, Luc7l3, Zc2hc1a, Dnajc8, Raly, Rab34, Rest, Sorbs2, Cct7, Rpl37rt, Frmd6, Ctsl, Prrc2b, Kmt2e, Prkci,
Mki67, Atp6v0c, Tfrc, Sema3c, Trp53inp1, Smarcc1, Cmip, Stmn1, Ergic3, Rps8, Mkrn1, Thbs2, Rps24, Saraf, Fnbp1l, Antxr1, Mmp2, Adam9, Npm3-ps1, Snord22, Slc25a36, Zmynd8, Ppp4r2, Cebpb, Dkk3,
Nup58, Rnf11, Fkbp1a, Actn1, Ubqln1, Snora81, Rdx, Ahcyl2, Fn1, Dnaja2, Malat1, Lamp2, Ccar1, Mmd, Cct2, Prrc2c, Serbp1, Eif2s2, Utrn, Nek9, Rrm1, Smarce1, Ptpn13, Ppp2r5a, Retreg1,
Ywhag, Il11ra1, Ahcyl1, Bcap31, Jdp2, Tpr, Hnrnpk, Mthfd1l, Zc3hav1, Mcm6, Psat1, Cttnbp2nl, Ctnnb1, Hdgf, GM19974, D230049E03Rik, Ndufa7, Sdc4, Eeig2, Eif2s3x, Prnp, Nid2, Kifbp, Slc5a3, Ppp1r2,
Samd4, Cks2, Cdk14, Ntn1, Tulp4, Tsc22d1, Fth1, Tia1, Tenm4, Acot2, Postn, Igf1, Mybbp1a, Timp3, Zfp622, Dennd5a, Ctps1, Rab31, Ptpn11, Fam174a, Irx5, Sfrp2, Sf3a2, Fst, Tapbp,
Rps2, Zfp521, Csf1, Mapre2, Niban2, Myh10, Zfhx3, Eef2, Rrs1, Pgls, Rps18-ps6, Crlf2, Pltp, Meis2, Xpo1, Ipo9, Pdzd8, Oga, Rab5a, Foxo3, Trib3, Cep20, Trim28, D030056L22Rik, Pdzrn3,
Wnk1, Msn, Ywhah, Socs5, Emc4, Ablim1, Polr1d, Fam13b, Csnk2a1, Cst3, Tulp3, Pkd2, Ndufa3, Hspe1, Fbln2, Lims1, 9530068E07Rik, Ttc3, Trnp1, Grb10, Arl6ip1, Atxn2, Tmsb4x, Baz1b, Prps2,
Ifitm3, Ptprs, Tomm20, Rps6ka2, Gabarapl1, Hnrnpa0, Gm5805, Amot, Rps20, Iars1, Csnk1a1, Eif4g2, Ran, Bmp2k, Kif5b, Xpot, Tcf7l1, Rhoq, Myc, Mrps6, Tpm2, Sord, Mylip, Zyx, Arhgap21,
Btaf1, BC004004, Pde8a, Nudt4, Cop1, Tmeff1, Eif3a, Txnip, Ube2d2a, Gm5578, Usp22, Wdr70, Arhgap11a, Sesn3, Setd7, Snu13, D2hgdh, Fgfr2, Neo1, B230354K17Rik, Vhl, Rbms3, Snhg12, AI256396, Notch2,
Hnrnpl, Anapc1, Acta2, Cdkn2c, Itm2b, Ank, Cisd1, Ubr4, Ube2g1, Eif5, Impdh2, Rtn3, Mob4, Fam13c, Eya4, Nptn, Plk2, Erbin, Stmp1, Adgrg6, Uba52, Ctnna1, Klhl22, Spp1, Lix1l,
Hspa1b, Neat1, Wdr6, Ajuba, Ecm1, Mgp, Pisd-ps3, Nutf2-ps1, Ptn, Septin11, Cep68, Slc26a7, Atf2, Hcfc1r1, Id3, Hs2st1, Pak3, Cttn, Fstl1, Tspyl4, Dctn3, Chac1, Pgrmc1, Svil, Polr2m,
Cstb, Rnf146, Cavin4, Gtf3c4, Eno1b, Marchf6, F2r, Prune2, Pten, Tnks2, Eif2b2, Rpl31, Lgr4, Gatad2a, Nars1, Tnrc18, Pebp1, Rpl31-ps17, Dnaja1, Rpl22l1, Ppm1a, Tor1aip2, Ptprg, Rab7, Sdc2,
Gm2769, Cald1, LOC544737, Ppp3cb, Tnk2, Phgdh, Tagln, Cavin2, Sertad2, LOC100504834, Serf2, Fzd7, Arl8b, Dpy19l4, Zfand5, Aldoa, Mzt1, Ubr5, Fat1, Vars1, Ociad1, Zbtb4, Lamp1, Igdcc4, Phldb2,
Fnta, Ctsb, Eif3f, Ccn2, Ccni, Ubqln2, Srsf1, Aldh1l2, Ston1, Irx3, Tspan4, H3f3b, Atp13a3, Vegfd, Itgb1, Col5a2, Pabpc1, Rpl39-ps1, Mir100hg, Josd1, Rpl21, Glce, Igfbp4, Pnrc1, Arf6,
Cnksr3, Pgk1, Tbc1d10b, Tmem41b, Mt2, Mtx1, Tsn, Kdm2b, Brk1, Crebbp, Plcb4, Eif4b, Cav1, Bmpr1a, Kctd15, Ezh2, Litaf, Psph, Mpdz, Ghr, Daam1, Afap1, Csrp1, Eif5a, Hspa9,
Ankrd11, Id4, Lsm14a, Pisd-ps1, Dag1, Ppfibp1, Igfbp7, Tcf7l2, Tpd52l2, Chchd2, Bsg, Eno1, Tacc1, Palld, Smad1, Ahr, Skp1, Scara5, Nono, Ywhaq, Smim8, Gas5, Dock7, Pmpcb, H2az2,
2410006H16Rik, Mat2a, Tacc2, Smurf2, Cyb5r1, Golga7, Rpl7, Slc12a2, Ptgfr, Tgfbr2, Map1lc3a, Rps9, Bgn, Hint1, Sf1, Steap2, Mtch1, Psap, Srsf7, Phip, Igf1r, H2bc4, Atp2a2, Lnpep, Tnc, Chic2,
Trim35, Pik3r1, Tmem209, Arid2, Ogn, Clasp1, Rpl13a, Diras2, H2bc24, Yap1, Ankrd17, Tns3, Itga8, Dst, Selenow, Gsk3b, Ubc, Ndfip1, Rps17, Smarcd2, G730046D07Rik, Vcl, Cbr2, Bptf, Pa2g4,
Zmiz1, Sptan1, Tuba1b, Tcf4, Nap1l1, Bmi1, Ipo7, Stub1, Col4a1, Eif3c, Mllt11, Gas2, Evl, Gpam, Cd81, Lrp4, Gns, Tsen34, Ahcy, Stx6, Fzd2, Six2, Tmtc4, Rnf187, C1s1,
Rpl13, Rac1, Hsp90b1, Hmgn1, Carnmt1, Mif, Map1lc3b, AW549877, Qdpr, Mt1, Pja2, Sspn, Hnrnph1, Nfix, Aars1, Tanc1, Nucleolin, Ythdf1, Gas1, Paip2, Srrm2, Riok3, Aip, Rpl10, Topors,
Hexa, Ssbp3, Kirrel1, Ddr2, Nabp1, Rgs17, Arglu1, Chrdl1, Grn, Hgh1, Tug1, Rps14, Rbpj, Myl12a, Pnet-ps, Slc6a6, Gars1, Cdc42bpa, Pdrg1, Ltbp1

Down-regulated or lower (1028):
H2-T22 1700025G04Rik Ost4 Pbdc1 Svbp Noazfp Ostc Eif2s2 Tnnc2 Rn18s Gm44504 Dsel Tdg Pde12 Tm9sf3 Eif1ax Eef1d Ca3 Sdhb Kif22 Lrrc45 Uqcc2 Gm14295 Ak1 Gtf3c6
Prdx1 Aqp1 Bag1 Ang Mrpl30 Blmh Bscl2 Aopep Col11a1 Zpr1 Kctd14 Ppib Gm8894 Gpr153 Ndufa1 Rasa3 Col2a1 Hnrnpa1 Hnrnph2 Srsf3 Gchfr Coxfa4 Ist1 Ralb Hnrnpu
Srp19 Ckap2 Cryab Hnrnpf Mrps10 Poglut3 Lamtor5 Cyp20a1 Mxd4 Ckap4 Ndufa2 Psmb7 Parva Eif3l Psma5 Ccnd3 Tomm7 Fdft1 Sucla2 Ppih Armcx3 Fdps Snrnp27 Stk3 Rpn1
Mrpl52 Mipep Ywhaq Rgs19 Ephx1 Cfdp1 Rps6kb1 Trim7 Ift20 Evi2a Ifitm5 Tfg Cetn2 Mdh2 Dap Ampd2 Ndufb8 Naca Acot10 Sqle Ppic Psmb3 Vps36 Rps29 Vamp8
Septin2 Tmem126a Arl3 Ltv1 Atp5mc3 Atp5mj Anxa5 Ciao1 Sec24d S100a10 Emp3 Klhdc3 Ap3s1 Slc30a6 Cisd3 Tpm4 Cops5 Bhlhe40 Fkbp2 Ufc1 Timp1 Copb1 Ergic2 Bax Eif5a
Bglap2 Nsmf Mmadhc Adk Calu Fkbp11 Ahsa1 Clic1 Eif4e2 Sdc2 Pdlim2 Vps28 Arpc5 Gask1b Hdlbp Mvb12a 9530053P14Rik Snai2 Fam114a1 Nap1l1 Cox6c Cdc26 Plagl1 Dbi Nol12
Cdk5rap3 Cd302 Ndufb11 Snrpa1 Ints5 Zfp593 Atp5pb Psmc2 Emp1 Parl Coa3 Maged2 Suclg1 Gadd45gip1 Ufm1 Cyp51 Gm17669 Tmem33 Sh3gl1 Ssr1 Pcna Vamp7 Mrpl43 Pmm1 Trappc1
Fam91a1 Cog6 Ufsp2 Rpl36a Rpl36al Slc38a10 Mcts2 Sap18 Emg1 Gm2710 Puf60 Rnaseh2b Vat1 Mrps28 Atp5mc1 Tmem45a Hmgb2 Lgalsl Idh1 Nudt2 Pycr1 Magoh Smim30 Olfml3 Xbp1 Ccna2
Lyar C1d Cnp Eif2ak3 Cox7a2 Me2 Serf1 Srsf7 Tcp1 Uqcrb Cox7c Sp1 Enpp2 Snhg6 Rps2 H1f0 Kdelr3 Bzw1 Bambi Akr1b1 Alpl Galk1 Pdcd6 Acss2 Cdc123
Mrpl45 Ivns1abp Dad1 Hsbp1 Edf1 Myo1b Nrn1 Dlc1 GM3601 Tspan31 GM19420 Cox6b1 Slc16a4 Atxn10 Ifitm2 Stt3a Mrpl16 Tmem214 Timm10b Armc1 Csnk2b Derl1 Ece2 Kpna2 Pxylp1
Ywhab Dnajc9 Zfp354c Cnn3 Fmc1 Decr1 Slc31a1 Atp5me Sema3a Dcaf13 Rnase4 Mrps21 Arfgap3 Fastkd2 Pole3 Get1 Fkbp10 Gspt1 Srpx2 Mrfap1 Sec61b Slc66a3 Atg3 Selenof Tmem39a
Snord123 Cdk16 Prdx2 Prorsd1 Dpy30 Hint1 Lsm4 Stk17b Psmb1 Rcn1 Smc4 Arf1 Mrps18a Eef1akmt1 Col16a1 Lsm5 Rbm3 Fabp5 Ipo4 Hadh Ccdc12 Sc5d Ggh Hnrnpab Morf4l1
Ppp1r14b Srsf2 Sec11a Stx8 S100a13 Creb3 Ndufs8 Atp5po Lztfl1 Kcnn4 Psmb4 Snrpd1 Atox1 Cmpk1 Rbx1 Gsn Sod1 Taf10 Tuba1a Cnbp Rabac1 Serpinh1 Txndc5 Dnm1 Smpd3
Atp5pf Psma1 Mlip Abhd4 Gmppa Mrgprf Nudcd2 Gm6788 Ssb Rps11 Tbrg1 Scd2 Amacr Sec61g Blvrb Nucb2 Gnas Sf3b5 Prelid1 Hnrnpa2b1 Arf5 Hmgcs1 Acat1 Pcmtd2 Brix1
Plp2 Oat Tfpi Golt1b Psmd6 Myl12b Sgms2 Nip7 Mkks Mcts1 Nsmce4a Pfn2 Polr2i Ybx1 Cap1 Srpra Yipf5 Ndufa5 Trmt112 Gja1 Hmgn5 Tceal9 Gm6402 Mpc2 Nsd3
Ndufb6 Cd9 Bace1 Cfl1 Zfp260 Metrnl Rps24 Arpc1b Dynlt1b Alyref Cops2 Bud31 Mrpl51 Naa20 Sra1 Snx7 Serp1 P3h4 Pcbp1 RAB1 Tmsb10 Gins1 Gnai2 Timm17b Col1a1
Capg Pgm3 Sdf2 Rpl14 Mmp14 Akr1a1 Sugt1 Dcxr Rpl18 Fam98a LOC547349 Serbp1 Vkorc1 Gmppb Ldlr Tnfrsf11b Tmem41a Ola1 Nudcd1 Rab2a Sarnp Pttg1 Scara3 Dnajc15 Rwdd1
Tmem167 Rpl41 Uso1 Vdac1 Ubc Mcm4 Gorasp2 Atp6v0e Trps1 Hacd2 Arfgap1 Kxd1 Rps7 Selenos Cycs Pex39 Selenom Jkamp Matn2 Anapc4 Nab1 Lysmd3 Slc41a2 Lsm6 Gnpnat1
Atp1b3 Kras Reck Ntan1 Psmd12 Ppp1ca Ube2d3 Mtmr11 Pfdn4 Omd Paics Ndufb5 Cibar1 Pitpna Smim7 Twf1 Efhd2 Msmo1 Nhp2 Tial1 LOC630855 Gne Ywhae Cetn3 Uhrf1
Wdr43 Cnn2 Ppp2r5c Ndufs7 Rexo2 Arln Dnajc21 Tmem43 Scarf2 Dixdc1 Anxa1 Tvp23b Sri Morf4l1-ps1 Lox 1110059G10Rik Cdc16 Eif2b4 Copb2 Taldo1 C1qtnf3 Sppl2a Edem3 Tmem107 Hnrnpdl
Dlx5 Col5a1 Marveld1 Ndufa12 Polr2e Ube2v2 Psmc3 Arpc1a Sar1a Gm9905 Fh1 Gstp1 Uqcrc2 Fbxl5 Tceal8 Dnajb6 Cct5 Anp32a Morf4l2 Arpc3 Klf4 Mogs Mien1 Mrpl58 Commd1
4933429H19Rik Mrpl11 Gpx7 Gps1 Tma7 Capzb Spcs1 Eif4g1 Pdia3 Elp5 Egr1 Fads2 Snrpd3 Hnrnpk Cks1b Sec31a Ppid LHFP P4ha2 Ciao2a Mcrs1 Snf8 Supt4b Gtf2h5 Csrp2
Lhfpl2 Ddx3y Ier3ip1 Unc50 Tspan6 Ltap1 Copa Aifm1 Htra2 Rpl8 Hmgcr Commd3 Mrps24 Papss2 Srm Banf1 Nans Mrpl39 Cops9 Vcan Tram1 Slc35b1 Mrpl57 Gm6644 Birc5
Shcbp1 D8Ertd738e H2-K1 Pfdn6 Rad21 Tmem119 Ndrg4 Sh3glb1 Selenok Psma3 Cyb5b Cercam Ywhaz Arl4c Sf3b6 Trappc2l Ano6 Tmed9 Surf4 Api5 Fkbp14 Pi4k2b Nucks1 Arcn1 BC002163
S100a6 Tm4sf1 Ubfd1 Usp16 Acot9 Gnai3 GM20309 Prelp Fgfr1 Mrps33 Pdia5 Timm17a Yif1a Gm19494 Calr Eny2 Hmgb1 Swi5 Pdlim1 Skic8 Khdrbs1 Praf2 Gnl3 Cnpy2 Pdgfa
Mrpl17 Creld2 Sdhd Psrc1 Ifi30 Pfdn5 Ran Slc30a7 Eif4e Tmco1 Anxa8 Cmas Naa38 Aspn Ube2e2 Elovl1 Mcl1 Pdap1 Col6a1 Lsm3 Skp2 Stx5a Tbc1d8b Clta Runx2
Urod Ddc Smu1 Ndufb7 C1qtnf6 Mad2l1 Jtb Pdia4 Sec22b Sec16a LOC100503055 Gdi2 Polr2k Oaf Anp32e Nme1 Manf Mknk2 Col1a2 H2-D1 Gfpt1 Eftud2 Polr1d Uba5 Lmna
Rps3a1 Gpr180 Spag7 Prdx4 Mdh1 Psmc5 Arf4 Tusc3 Pigk Prim1 Cox5a Ehd1 Mrpl35 Polb Sec23a Tmed3 Rflnb Malsu1 Srp72 Cpe Erh Zmpste24 Cks2 F13a1 Yif1b
Kdelr1 Cnot6 Jund Lrrfip1 Cdk7 Mapre1 Ak3 Actr2 Cbx3 Lap3 Vldlr Atp5pd Sh3bgrl Ndufv2 Rps23 Ptgs1 Dynll1 Wnt6 Mcm5 Calm2 Ndufb4c Mocs2 Rnasek Plac9 Mphosph6
Alyref2 Gng10 Drap1 Rpl27a Wif1 Sec13 Gtf2e2 Ube2v1 Erp44 Rbmxl1 Rpl3 Calm1 Ndufs6 Lrrc59 Col8a1 Hltf Erdr1x Dnpep Pcolce2 Copg1 Sec11c Bccip Ccnd1 Ap1s2 Idi1
Sec23ip Rpl32 H2ac23 Erg28 Capn6 Scd1 Rps6 Aimp1 Rpl35 Ppp1cb Prmt1 Gm7334 Panx3 Cenpa Scp2 Dpysl2 Arpc4 Mrps15 Tcf7 Uap1 Esf1 Bbln Gabarap Amd1 H2az1
Dynlt1a Imp3 Smdt1 Slc39a7 Anxa2 Hras Mrpl48 Tmem208 Bet1 Anxa7 Elovl6 St6galnac6 Rap1b Oxct1 Dazap2 Nsa2 Timm44 Mbd2 Copz1 Wipi1 Clns1a Uqcrh Mrps34 Eif3e Rpl26
Ndufb3 Dhx15 Tsn Btg1 Maged1 LOC100045866 Bloc1s2 Actb Med30 Kdelr2 Nubp1 Rad23b Cope Rcn3 Srp9 Serf2 Wnt10a Ssr2 Sec16b Polr2h Nme2 Ndufa13 Tubb5 Ndufc2 Sfr1
Txndc17 Rps8 Rps13 Col6a2 Scfd1 Cox6a1 Agpat5 Tmem97 Cox5b Aco1 Tsc22d1 Pop5 Pum3 Prdx5 Ddx39a Cdca3 Marcks Crip1 Epdr1 Selenoh Ift27 Syngr2 Eif4a3 Ecrg4 Crip2
Rnaset2b Jpt2 Sdcbp Mpnd Slc35a2 Dcn Pxdc1 Timm23 Cspg4 Ifi205 Gpx1 Slc25a13 Ndufv1 Ogdh Rpl6 Atp2b1 Rtraf Rai14 Rpl28 Cebpz Gga2 Psma6 Serpine2 Atp5f1a Ctsh
Prkar1a Arl1 Rras2 H2aj Cdc42 Matn4 Hnrnpa3 Idh3g Tra2b Hars1 Nop10 Rpl27 Rpl11 Nsdhl Dph3 Sparc Ddx3x Ccn4 Hspa8 C1galt1c1 Hsp90b1 Ndufb9 Oaz1-ps Fmnl2 Tcaf1
Tspo Txn1 Fam3c Rnh1 Fscn1 Iscu Gltp Cdk1 Ndufb2 Mrpl27 Sub1 Plpp5 Snrpb2 Krtcap2 Atp5mf Pomp AI597468 Hadhb Tkt Glrx3 Lman1 Snx2 Ssr3 Atp5f1e Rps27rt
D4Ucla1 Snrpd2 Sar1b Ube2l3 Timm13 Capza1 Rbm7 Tmem223 Eif3g Atp5mc2 Gxylt2 Col3a1 Sin3b Cgref1 Rps27l Vim Mydgf Hapln1 Psmd14 Blvra Pno1 Idh2 Cdc20 GM19747 Nol7
Prrx1 Vti1b Ibsp Atp5if1 Gm20266 Mtres1 Chchd1 Papss1 Sem1 Rpl30 Psma7 Psmb6 Ddx1 Txnl1 Ids B3gnt9 Atp5mk Fkbp7 Gfer Marchf8 Vps35 Fus Rnpep Angptl2 Zfp9
Anapc5 Tubb4b Prrc1 Mrpl22 Rpa3 Hprt1 Tent5a Sec61a1 Insig1 Eif4a1 Vbp1 Sf3b1 Cib1 Eif3j2 Ppa1 Tpm3 Cd82 Copz2 Ctsk Qpct Snrpc Tmed2 Leprot Agbl5 Pdia6
Cyb5a Rpl7a Rrbp1 Ndel1 Mrpl12 Ndufa9 Gale Rnaset2a Bola2 Srp54c Gm16409 Pofut2 Farp2 Uqcrq Mrps17 Txndc9 Abi2 Cdr2 Snrpf Slc25a5 Hpcal1 Commd9 Pabpn1 Pla2g4a 1810055G02Rik
Phb2 Ikbip
